Set: Sune-1 Downregulation Dancr Expression GSE117415 1
Species: Homo sapiens
Database: Enrichr library RNAseq Automatic GEO Signatures Human
Study: GSE117415
Set type: genes differentially expressed between conditions of a GEO RNA-seq study

Up-regulated or higher (250):
ABHD12B, ACVR1, ADAM17, ADAM8, AK4, ALAS1, AMMECR1, ANGPTL4, ANKRD13D, ANKZF1, ARID3B, ARL5B, ATOSB, ATP6AP1, ATP6V1C1, ATP6V1E1, AVL9, B4GALT5, B4GALT7, BCAP29, BEST1, BMP2K, BNIP2, BNIP3, BNIP3L,
BTN2A1, C5orf15, CAPRIN2, CARD19, CARNMT1, CCND3, CD320, CD55, CD82, CDC50A, CDCP1, CDKN1A, CEMIP2, CHIC1, CHST11, CLDN12, CLDND1, CNTNAP1, CPEB4, CPNE3, CPOX, CTC-432M15.3, CTSD, CTSL, CTSS,
CUL4B, CXADR, CYB5B, DEGS1, DEPP1, DICER1, DNAJB11, DNAJB2, DUSP6, EFCAB14, EIF5A2, ELOVL6, EMC7, ENC1, ERMP1, EVI5, EXT2, FADS3, FAM162A, FAM234B, FAM3C, FAM91A1, FBXO33, FERMT2, FGF2,
FHIP2A, FMNL2, FNDC3B, FSTL3, FZD5, GABARAPL1, GADD45B, GALE, GBA1, GGT5, GLMP, GNG12, GPR132, GPR180, GRSF1, HIF1A, HIPK1, HIVEP2, HK2, HSDL1, ICAM1, IFNAR1, IGFL1P1, IL1RAP, IL24,
IL27RA, IL2RG, IL6, IL6ST, INSIG2, IPMK, ITGA2, ITGAV, JKAMP, KLHL28, KLHL5, LAMB3, LAPTM5, LGR4, LIG4, LIPA, LMBR1L, LOX, MAFF, MAFG, MAML1, MCFD2, MICA, MICB, MMP1,
MTMR6, MTRR, MYDGF, MYO1E, MYO1G, N4BP2, NCEH1, NCF2, NCOA7, NEU1, NFAT5, NIPA1, NOMO1, NOMO2, NOTCH2, NPC1, NPTN, OSMR, OSTM1, OTUD6B, P4HA1, PAQR3, PARD6B, PCYOX1, PDGFA,
PDLIM5, PECAM1, PFKFB4, PGK1, PHLDB2, PICALM, PIK3R1, PLAUR, PLEKHA3, PLEKHM1P1, PLOD2, PODXL, POLR3G, PPFIA4, PPP2CA, PSMA1, PTGES, PTPN14, PTPRE, PTTG1IP, PURA, RBMS1, RCN1, RCOR1, RECK,
REEP3, RHPN2, RICTOR, RIOK3, ROBO4, RSAD2, RYBP, S100A9, SAMD8, SEC24A, SECISBP2L, SEMA3C, SEMA4C, SERINC3, SERTAD2, SGMS1, SH2B3, SHROOM3, SLC11A2, SLC16A3, SLC16A6, SLC25A45, SLC26A6, SLC2A6, SLC30A7,
SLC38A2, SLC45A4, SLC4A7, SLC7A11, SLCO4A1, SNX15, SNX9, SPARC, SPCS3, SPRED3, SPRY4, ST3GAL2, STBD1, STC1, STIMATE, STK17B, SUCO, SYPL1, TBC1D8, TDG, TGIF1, TIMP1, TMBIM6, TMEM120B, TMEM131,
TMEM171, TMEM245, TMEM64, TMPPE, TNFRSF10B, TNFSF9, TNIP1, TNKS2, TOR1AIP1, TP53INP2, TRUB1, TXNRD1, UGCG, UHMK1, USP53, VEGFA, VSIR, XBP1, YOD1, ZBTB34, ZC3H12C, ZDBF2, ZNF697, ZNF841, ZSWIM8

Down-regulated or lower (250):
ACO2, ADCY9, AFG3L2, AHSA1, AKT1, ALKBH2, ANK1, ANKRD13B, APRT, ARHGAP21, ASF1B, ATP6V1E2, ATXN7L3B, BCL2L13, BCL7A, BCL7B, BICD2, BIRC5, BRCA1, BRCA2, BRPF1, C1QTNF6, C22orf46P, C9orf40, C9orf78,
CAMK2N2, CAMKK2, CASP7, CBX1, CDCA7, CDK16, CDKN2C, CDKN3, CDT1, CENPF, CENPH, CEP131, CEP164, CHAF1A, CHAF1B, CHMP3, CHST14, CNTRL, CPT1A, CSK, CSNK1G1, CTB-50L17.10, DDX23, DENND5A, DHX37,
DLG5, DROSHA, DUT, DYNLL2, E2F1, E2F2, E2F8, ECI1, ELFN2, EMC6, ENSA, EPB41L1, ETAA1, FAM222A, FAM32A, FAM78A, FBF1, FKBP5, FMC1, FNDC10, FOXP4, FRAT2, G3BP2, GANAB, GLE1,
GNA11, GNPDA1, GPRIN1, GTF2H3, GTF3A, GUCD1, H2AC21, H2BC18, HABP4, HDAC1, HMG20B, HMGN2, HMMR, HOXC10, HSDL2, HSPA1A, HSPA1B, HSPD1, HTATIP2, HTT, ICMT, IFT57, INCENP, KDM2B, KIF18A,
KIF1C, KIF26A, KLHDC10, LIG1, LMNB1, LMNB2, LMTK3, LONP1, LPCAT1, LRRC45, LSM4, MAP3K4, MAZ, MCM2, MCM3, MCM4, MCRS1, MED11, MESD, MEX3D, MIMS2, MLLT6, MRFAP1, MRPS34, MTA1,
MTCL2, MTSS2, MXD3, MYO9B, NACC1, NDUFS2, NEURL1B, NOLC1, NPM3, NPRL3, NRGN, NSD2, NUDC, NUDCD3, NUMA1, OGFR, OPA1, ORC1, OSBPL11, OSBPL5, PAGR1, PARP1, PCNA, PCNT, PCNX3,
PDE4A, PET117, PEX6, PFKL, PHF19, PHGDH, PIK3R2, PITPNM1, PKMYT1, PLA2G12A, PODXL2, POLD1, POLR2D, PPP1R9B, PRDM15, PRDX4, PRMT6, PTMS, RABL6, RAD23A, RAD54L, RARG, RBBP8, RBL1, RCC1L,
RCC2, RFC2, RFX3, RGS19, RIN2, RNASEH2A, RNPS1, RP5-1028K7.3, RPL26L1, RRM1, SCARA3, SCN3A, SETD7, SF3A3, SF3B2, SH2B1, SIPA1L3, SMARCC1, SMARCE1, SMC1A, SOX12, SPINDOC, SPTBN2, SRGAP2B, STX12,
SUPT16H, SYNGAP1, SZRD1, TACC3, TBC1D10B, TCF19, TCF3, TCOF1, TFAP4, TFDP1, TIMELESS, TOMM22, TOMM34, TOP1MT, TP53, TPM4, TROAP, TSEN2, TSHZ1, TSPYL1, TTF2, TUBA1A, UBAC1, UBP1, UBR7,
UGT1A4, UHRF1, UNG, VIT, VOPP1, WBP11, WDHD1, XPC, ZBED4, ZC3H18, ZCCHC14, ZDHHC16, ZDHHC18, ZFP62, ZNF252P, ZNF367, ZNF468, ZNF629, ZNF664, ZNF76, ZNF845, ZSCAN29, ZSWIM9, ZW10, ZWINT
